Organism: Homo sapiens
Source: Harmonizome dataset Tahoe Therapeutics Tahoe 100M Perturbation Atlas
Set type: drug perturbation
Association: gene-drug perturbation associations by differential expression of gene following drug perturbation
Measurement: gene expression by RNA-seq

Increased expression (100):
- PM20D1 (peptidase M20 domain containing 1)
- PDE4D (phosphodiesterase 4D)
- GRAMD1B (GRAM domain containing 1B)
- GAPDH (glyceraldehyde-3-phosphate dehydrogenase)
- FTH1 (ferritin heavy chain 1)
- EEF1G (eukaryotic translation elongation factor 1 gamma)
- EEF2 (eukaryotic translation elongation factor 2)
- MCL1 (MCL1 apoptosis regulator, BCL2 family member)
- FGA (fibrinogen alpha chain)
- NNMT (nicotinamide N-methyltransferase)
- LDHA (lactate dehydrogenase A)
- CYP24A1 (cytochrome P450 family 24 subfamily A member 1)
- FGB (fibrinogen beta chain)
- PTP4A1 (protein tyrosine phosphatase 4A1)
- PKM (pyruvate kinase M1/2)
- CCNL1 (cyclin L1)
- POTEF (POTE ankyrin domain family member F)
- EGR1 (early growth response 1)
- PITPNC1 (phosphatidylinositol transfer protein cytoplasmic 1)
- TBC1D8 (TBC1 domain family member 8)
- PDE10A (phosphodiesterase 10A)
- SMOC1 (SPARC related modular calcium binding 1)
- FLNA (filamin A)
- SLC38A2 (solute carrier family 38 member 2)
- BIRC3 (baculoviral IAP repeat containing 3)
- THSD4 (thrombospondin type 1 domain containing 4)
- CITED2 (Cbp/p300 interacting transactivator with ED-rich tail 2)
- PDIA3 (protein disulfide isomerase family A member 3)
- HLA-A (major histocompatibility complex, class I, A)
- PABPC1 (poly(A) binding protein cytoplasmic 1)
- DOCK5 (dedicator of cytokinesis 5)
- ACTG1 (actin gamma 1)
- WWOX (WW domain containing oxidoreductase)
- RAD51B (RAD51 paralog B)
- KYNU (kynureninase)
- B2M (beta-2-microglobulin)
- BRD2 (bromodomain containing 2)
- FGG (fibrinogen gamma chain)
- AKAP12 (A-kinase anchoring protein 12)
- PLS3 (plastin 3)
- GPRC5A (G protein-coupled receptor class C group 5 member A)
- SFTPA2 (surfactant protein A2)
- ANGPTL4 (angiopoietin like 4)
- OSMR (oncostatin M receptor)
- PHLDB2 (pleckstrin homology like domain family B member 2)
- ERRFI1 (ERBB receptor feedback inhibitor 1)
- NFAT5 (nuclear factor of activated T cells 5)
- EFNA5 (ephrin A5)
- ZBTB20 (zinc finger and BTB domain containing 20)
- PPP3CA (protein phosphatase 3 catalytic subunit alpha)
- TEAD1 (TEA domain transcription factor 1)
- HSP90AA1 (heat shock protein 90 alpha family class A member 1)
- SVIL (supervillin)
- ARID1A (AT-rich interaction domain 1A)
- RPL13A (ribosomal protein L13a)
- NTN4 (netrin 4)
- SFPQ (splicing factor proline and glutamine rich)
- SEMA3C (semaphorin 3C)
- HNRNPA1 (heterogeneous nuclear ribonucleoprotein A1)
- RPS2 (ribosomal protein S2)
- HIVEP2 (HIVEP zinc finger 2)
- DGKD (diacylglycerol kinase delta)
- APLP2 (amyloid beta precursor like protein 2)
- CRIM1 (cysteine rich transmembrane BMP regulator 1)
- LAMA5 (laminin subunit alpha 5)
- DSCAM (DS cell adhesion molecule)
- HNRNPC (heterogeneous nuclear ribonucleoprotein C)
- GALNT2 (polypeptide N-acetylgalactosaminyltransferase 2)
- SHC1 (SHC adaptor protein 1)
- PGK1 (phosphoglycerate kinase 1)
- ASAP1 (ArfGAP with SH3 domain, ankyrin repeat and PH domain 1)
- PRKN (parkin RBR E3 ubiquitin protein ligase)
- ATF4 (activating transcription factor 4)
- TGFBI (transforming growth factor beta induced)
- HSPA8 (heat shock protein family A (Hsp70) member 8)
- ZSWIM6 (zinc finger SWIM-type containing 6)
- PER1 (period circadian regulator 1)
- GABARAPL1 (GABA type A receptor associated protein like 1)
- RNF213 (ring finger protein 213)
- SYNE2 (spectrin repeat containing nuclear envelope protein 2)
- SLC39A9 (solute carrier family 39 member 9)
- SIK3 (SIK family kinase 3)
- TGM2 (transglutaminase 2)
- GANAB (glucosidase II alpha subunit)
- NCOR2 (nuclear receptor corepressor 2)
- PHLDA1 (pleckstrin homology like domain family A member 1)
- NR4A1 (nuclear receptor subfamily 4 group A member 1)
- CSNK1A1 (casein kinase 1 alpha 1)
- RNASEH2A (ribonuclease H2 subunit A)
- LOC112694756 (uncharaterized LOC112694756)
- MEF2D (myocyte enhancer factor 2D)
- FAT1 (FAT atypical cadherin 1)
- P4HB (prolyl 4-hydroxylase subunit beta)
- AKAP13 (A-kinase anchoring protein 13)
- LDHB (lactate dehydrogenase B)
- FOSL2 (FOS like 2, AP-1 transcription factor subunit)
- MYADM (myeloid associated differentiation marker)
- ARIH1 (ariadne RBR E3 ubiquitin protein ligase 1)
- CCL5 (C-C motif chemokine ligand 5)
- ZNF638 (zinc finger protein 638)

Decreased expression (100):
TMSB10, HSPA5, VIM, PTMA, IER3, FTL, TFPI2, COXFA4L3, CXCL8, PLOD2, CYP1B1, CALM2, TM4SF1, RPL19, TXNRD1, YWHAZ, TPT1, S100A10, RBM39, ROBO2, AHNAK, EIF1, KDM3A, ARL6IP1, FMNL2,
TPD52, SF3B2, NPM1, RPS24, ASPH, ITGB1, SIPA1L1, YWHAE, PTK2, UBASH3B, ERO1A, AK1, USP3, MAP1B, RAD21, NQO1, KLF6, ETS1, HNRNPA2B1, RPL31, MAPK8, TRIO, NAP1L1, MKLN1, MAP4K5,
TES, HNRNPH1, CALM1, LGALS1, BHLHE40, ZFAND3, KPNB1, NPEPPS, YWHAB, RPL34, PTPRM, CFDP1, RBM25, RPS4Y1, NAV3, RAB1A, AP3B1, RPS11, NRG1, SERF2, DOCK4, KCNMA1, BIRC2, PARD3, EZR,
CANX, TMSB4X, YME1L1, TNPO1, NOP58, ABI1, TRA2A, RABGEF1, NCOR1, ARID4B, NUCKS1, SEC31A, WIPF2, GOLGA4, SRGAP1, TCEA1, CCT5, GARS1, MAP4, PPP2R5E, RPS21, RSL1D1, TLK1, TMEM87A, FRMD5

Gene set: Medroxyprogesterone acetate_NCI-H2030
Medroxyprogesterone acetate perturbation in NCI-H2030 cell line (Tahoe Therapeutics)
